# Psap KO mouse GSE8307 sample 2488

Organism: Mus musculus
Source: Enrichr library Gene Perturbations from GEO
Set type: genes differentially expressed after knockdown, knockout, mutation or overexpression of the named gene
Resource: http://www.ncbi.nlm.nih.gov/geo/

Up-regulated or higher (136):
Gm10335, Gm10269, Prpf8, Eef1a1, Gm4076, LOC100503055, Rps15, Rps6-ps4, Supt5, 9630010G10Rik, Dpysl3, Rps3a1, Tmsb4x, Ubb-ps, Ptgds, Hnrnpab, Maged1, Ptpro, Rplp1, Ppia, 2410002F23Rik, Nnat, Actg1, Tecr, Rpl35,
Rpl23, Bag6, Pcbp2, Calr, Nfix, Rps5, H19, Aplp1, Rplp2, Gm5805, Col3a1, Sqstm1, Tubb2a-ps2, Uba1, Eif3f, Gm8225, Rpl13a, Fscn1, Reln, H2ac23, Uba52, Eef2, Slc3a2, Rpl18a, Vim,
Rps18-ps6, Usp11, Rpl10, Sf3a2, Hnrnpc, Rps16-ps2, BC094435, Rps14, Dcpp2, Gm11702, Trim28, GM3601, Atp1a3, Rps18, Rpl17-ps9, Tmem131, Dync1h1, Rpl37a, Ppp2r1a, Rps11, Hba-a2, Tsc2, Rpl17-ps10, Hsp90ab1, Clip3,
Pkm, Rpl7, Rps26, Rpl7a, Tubb4a, Rpl27a, Rps2, Gapdh, Nedd4, Rpl4, Hspa8, Scd2, Vcp, Astn1, Rpl28, Actb, Syn1, Tubb5, Rpl41, Col4a2, Rps29, Gm13430, Rpl32, Tuba1a, Smarca4,
Mn1, Eif3c, Rpl23a, Crmp1, Rpl39, Hbb-b1, Pcdhga10, Fat1, Eif3d, Ubr4, Rpl26, Tmsb10, Rps4x, Rpl38, Tkt, Tpt1, Rpl24, Gm16374, Tuba1b, Arhgap33, Fasn, Rpl8, Aff3, Rps28, Basp1,
Rplp0, Rps17, Slc2a1, Sptan1, Col4a1, Srrm2, Cct5, Rpl3, Eno1b, Tro, Tubb3

Down-regulated or lower (464):
1110065P20Rik, 1500011B03Rik, 2410004B18Rik, 2410006H16Rik, 2610524H06Rik, 2810037O22Rik, Acot7, Actr2, Aldoc, Ap2s1, Ap4s1, Apex1, Apoe, Arf5, Arhgdig, Arl3, Arl6ip5, Arln, Armcx3, Arpc3, Arpc4, Arxes1, Arxes2, Atf4, Atp1b1,
Atp5f1e, Atp5if1, Atp5mc3, Atp5me, Atp5mf, Atp5mj, Atp5mk, Atp5pb, Atp5pf, Atp6ap1, Atp6ap2, Atp6v0b, Atp6v0d1, Atp6v1c1, Atp6v1f, Atp6v1g1, Atraid, Atxn7l3b, Banf1, BC031181, Bex1, Bex2, Bex3, Blcap, Bloc1s1,
Bod1, Brk1, C78339, Cacybp, Cadm4, Camk2n1, Camkv, Capza2, Cbx3, Cd24a, Cdkn2d, Celf4, Cep20, Cetn3, Cfap36, Chchd1, Chchd10, Chchd2, Chchd6, Chmp4b, Chmp5, Cirbp, Cisd1, Clptm1l, Clu,
Cmas, Cmpk1, Cnih2, Cnot7, Cnrip1, Cntn1, Coa3, Commd3, Cope, Cops9, Cox14, Cox4i1, Cox5a, Cox6a1, Cox6b1, Cox6c, Cox7a2, Cox7a2l, Cox8a, Coxfa4, Cpe, Crlf2, Crym, Cst3, Cyb5a,
Cyc1, D430019H16Rik, Dbi, Dctn2, Dctn3, Dctn6, Dek, Dmac1, Dnaja1, Dvl1, Dync1i2, Dynll1, Dynll2, Eef1b2, Eef1e1, Eid1, Eif4a2, Elmod1, Elob, Elp5, Emc2, Emg1, Erh, F2r, Fam241b,
Fam98b, Fbxo25, Fgf13, Fkbp1a, Fkbp3, Fnbp1l, Fnta, Fxyd6, Gabarapl1, Gap43, Gcsh, Glrx5, Cycs, Gm10221, Gm11847, Gm12481, Gm13363, GM19420, GM19558, Gm19579, GM20253, Gm2710, Gm2897, Gm3373, Gm5526,
Gm5643, Gm6788, Gm8203, Gng10, Gng2, Gng4, Golm2, Gpm6b, Gps1, Gpx1, Gpx4, Grcc10, Gtf2a2, Gtf2h5, Guk1, H2az1, H2bc27, H3f5, Hars1, Higd2a, Hint1, Hmgb3, Hmgcs1, Hmgn1, Hmgn2-ps1,
Hmgn3, Hnrnpa1, Hnrnpa2b1, Hnrnpa3, Hsbp1, Hspd1, Hspe1, Id4, Idh1, Ifrd1, Immp1l, Inpp5f, Iqschfp, Islr2, Itm2a, Itm2b, Ivns1abp, Jtb, Kctd12, Kctd13, Kifbp, Klhdc2, Klhl23, Klhl9, Kpna2,
Lamtor1, Lamtor3, Lamtor5, Laptm4a, Ldhb, Lmo4, LOC100504949, LOC630855, Lsm14b, Lsm4, Fez1, Mageh1, Magoh, Map1lc3a, Map1lc3b, Mapre2, Marcks, Mcts1, Mdh1, Mdh2, Mettl9, Mff, Mgst3, Micos10, Mien1,
Mob4, Morf4l1, Morf4l1-ps1, Morf4l2, Pfn2, Mrfap1, Mrpl12, Mrpl20, Mrpl39, Mrps6, Psap, Myl12b, Naa38, Nae1, Nap1l4, Nap1l5, Ncbp2as2, Ndfip1, Ndrg4, Ndufa1, Ndufa2, Ndufa3, Ndufa5, Ndufa6, Ndufa7,
Ndufa8, Ndufa9, Ndufb11, Ndufb2, Ndufb3, Ndufb4c, Ndufb5, Ndufb6, Ndufb7, Ndufb9, Ndufc1, Ndufc2, Ndufs2, Ndufs3, Ndufs6, Ndufs7, Ndufs8, Nedd8, Negr1, Nme1, Nme2, Nop10, Npm1, Nptn, Npy,
Nrep, Nsmf, Nts, Oaz1-ps, Olfm1, Olig1, Oxct1, Paip2, Pam16, Pantr1, Park7, Pcnp, Pcp4, Pcsk1n, Pdcd5, Pdcd6, Pdxp, Pebp1, Pfdn6, Pfn1, Pgam1, Pgls, Pgm2l1, Pgrmc1, Phpt1,
Pin1, Pisd-ps1, Pkia, Polr2g, Polr2i, Polr2l, Pomp, Ppdpf, Ppp1cb, Ppp2ca, Ppp3ca, Prdx1, Prdx5, Prkar2b, Prmt1, Prmt2, Prnp, Prpf19, Psd, Psenen, Psma4, Psma5, Psmb2, Psmb4, Psmb6,
Psmc4, Psme1, Ptn, Qdpr, Rab10, Rab11a, Rab33a, Rab3a, Rab5a, Rab6a, Rac3, Ralyl, Ran, Rapgef2, Rbm7, Rheb, Rhoq, Rian, Cck, Rnf145, Rnf227, Romo1, Rpl11, Rpl14, Rpl14-ps1,
Rpl15, Rpl22l1, Rpl36a, Rprm, Rps12-ps24, Rps13, Rps27l, Rraga, Rtl8c, Rtn1, Sar1b, Sbk1, Scg5, Scoc, Sdf2, Sdhaf4, Sdhb, Sec61g, Selenoh, Selenom, Sem1, Septin7, Serinc1, Serpine2, Sft2d1,
Sh3bgrl, Sh3bgrl3, Shtn1, Skp1, Smdt1, Smim14, Smim48, Snap25, Snca, Snhg8, Snrnp27, Snrnp40, Snrpb, Snrpf, Snrpg, Snrpn, Snu13, Snx16, Snx17, Snx3, Sox2, Srm, Srp14, Srp19, Srsf3,
Srsf5, Ssna1, Sst, St6gal2, Stk25, Stmn2, Stmn3, Stmn4, Suclg1, Sumo1, Svbp, Swi5, Syt16, Syt4, Taf9-ps, Tbca, Tbcb, Tceal9, Tdg-ps, Thra, Timm10, Timm13, Tmed9, Tmem147, Tmem208,
Tmem223, Tmem256, Tmem35a, Tmem50a, Tomm20, Tomm5, Tprg1l, Trappc1, Trappc2l, Trappc3, Trir, Tsn, Tspan3, Tspyl4, Ttc3, Ttr, Tusc3, Txn1, U2af1, Uba2, Ube2e1, Uqcr11, Uqcrc1, Uqcrc2, Uqcrh,
Usp22, Vbp1, Vdac3, Vps28, Vps29, Vsnl1, Vstm2a, Vti1b, Wtap, Ypel3, Ywhab, Zcchc12, Zcchc18, Zranb2

Study: GSE8307
